Organism: Homo sapiens
Source: Enrichr library LINCS L1000 Chem Pert
Set type: genes differentially expressed after treatment with a drug or compound
Resource: https://clue.io/

Up-regulated or higher (110):
ABCA1 ACKR3 ADA2 ADGRF5 ADH1B ADIPOR1 AKR1C1 AKR1C2 ALDH2 AMFR AOC3 AQP1 ASPN ATP6V1D CADM1 CCL19 CCL21 CCL8 CD36 CFH CILP CLEC4A CLEC7A CLU COBLL1
COL11A1 COL5A2 CPE CPVL CSF2RB CXCL13 CXCL2 CXCL9 CYBA DMD DSE EGR1 EIF5A ENPP1 ENTPD1 EPHX1 FAM30A FBN1 FGFR3 FGL2 FMO2 FOLR1 FRY GPR183 GPX3
GSN GUCY1A1 HLA-DMA HLA-DPA1 HLA-DPB1 HLA-DQA1 HLA-DQB1 IDO1 IFITM1 IGL IL1R1 IL2RG IL6 ITM2A LAMP3 LAPTM4B LRRC17 LYN MAN1A1 MDFIC MGP MMP9 MT1E MYCN NOS3
NQO2 NR4A2 PDGFRL PECAM1 PLIN1 PLVAP RARRES2 RETREG1 RGS5 RRAGD SCG5 SCNN1A SCYL3 SDC2 SERPINA1 SERPINE1 SERPINF1 SERPING1 SFRP4 SH2D1A SPARCL1 ST6GALNAC2 STAT3 STOM TARBP1
TBX2 TDO2 TIMP3 TMT1A TSPAN7 TUSC3 TXNIP UCHL1 VAV3 WFDC2

Down-regulated or lower (57):
SUV39H1, SLC38A2, TUBB3, SOX9, S100A7, HSPA8, CRABP2, MAFF, PRKCA, FOSL1, ATP1B1, SLC12A2, SERPINB2, KRT19, NOP56, TM4SF1, RPS4Y1, DKK1, GJA1, BAG3, CEACAM5, S100A8, MKNK2, DDX3Y, NUP62,
TPBG, CDC25B, SRGN, KRT7, LTF, CDC42EP3, SERPINB5, ZFP36L2, DNAJB1, CTBP2, PLIN2, DDX39A, KEAP1, BTG1, LDLR, CANT1, NRIP1, HMGCS1, HMGB2, AXIN1, RGS2, SFN, GABRP, TUBB2A, NOL11,
POLE2, PCNA, SLC5A3, DUSP6, MARCKS, PRP4K, TUBB4B

Gene list: LJP006 PC3 24H-CGP-60474-10
